# LJP005 MDAMB231 3H-CGP-60474-3.33

Organism: Homo sapiens
Source: Enrichr library LINCS L1000 Chem Pert
Set type: genes differentially expressed after treatment with a drug or compound
Resource: https://clue.io/

Up-regulated or higher (41):
ACAA1, ASPN, C1orf115, CD200, COL1A2, COL3A1, COL5A2, COQ8A, COX7A1, DBN1, DCHS1, EFEMP1, ENO1, FABP4, FHL1, HAPLN1, HOPX, IGHM, INHBA, MLF1, MT1F, NIPSNAP1, NLRP2, NREP, NUPR1,
PDCD4, PIK3C2B, PLS3, POSTN, PPARG, PSPH, PYCR1, RASGRP1, SEL1L3, SPARC, TCF4, THY1, TIMP3, TMSB15A, TSPAN13, TUSC3

Down-regulated or lower (125):
SERPINA1, MAPK6, DNAJB1, IRS2, ETS2, NRIP1, SOWAHC, PER2, BMP2, SNAI2, IER3, ADO, LDLR, NUP62, KLK11, PPP1R15A, NOP56, TUBA4A, MRPS30, DDIT4, BTG1, CYP1B1, SMAD7, TBP, BMP4,
SRSF6, NAV3, NRN1, CDKN1B, TACSTD2, LTF, NET1, SCGB1D2, AHR, FZD7, FOSL2, AURKA, TENT5A, DUSP4, CALCA, SIK1, DUSP6, CXCR4, ZFP36L1, PTPRO, TGIF1, HNRNPDL, MAT2A, MCL1, CXCL8,
MAFB, BAG3, JUN, OLFM4, SERTAD2, ADM, EIF4A1, CD24, CHD7, UGCG, CEBPB, DNMBP, PHLDA1, NFIL3, S100A12, CITED2, ID1, FOXO1, MAFF, LOC100506653, HBEGF, TOB2, TUBB4B, SERPINB2, SMAD3,
MYC, SUV39H1, SLC19A2, ADORA2B, FOSL1, MED17, HES1, GNA15, MSMB, CXCL14, AQP3, ENC1, KLF4, HNRNPD, WEE1, IER5, RBM15, IER2, NXT1, CLC, BEX1, JAG1, HNRNPA1, TSC22D2, TIPARP,
CDCA4, F3, NFKBIA, THBS1, NRG1, E2F2, ZFP36L2, KRT6B, IGF2BP3, PTGER2, CDC20, COA1, FASTKD5, SPRY2, VCPKMT, AHNAK2, KLHL21, SOX9, PFKFB3, CDC25A, FOXO3, SGK1, KRT19, NOTCH2NLA, DUSP5
